Organism: Homo sapiens
Source: Harmonizome dataset NIBR DRUG-seq U2OS MoA Box Gene Expression Profiles
Set type: drug perturbation
Association: gene-drug perturbation associations by differential expression of gene following drug perturbation
Measurement: gene expression by RNA-seq

Increased expression (1):
PPDPF

Decreased expression (1):
- HMG20A (high mobility group 20A)

Gene list: BC-01-VL44_0.1uM
Dose=0.1uM, Lipoic acid, Pyruvate Dehydrogenase Activators targeting DLAT, PDHA1, PDHA2, PDHB (Novartis, 6112)
Link: https://pubchem.ncbi.nlm.nih.gov/compound/6112
